# BRD-A11678676_-666_A375_6.0_h_10.0_um

Organism: Homo sapiens
Source: Harmonizome dataset LINCS L1000 CMAP Signatures of Differentially Expressed Genes for Small Molecules
Set type: small molecule perturbation
Association: gene-small molecule associations by differential expression of gene following small molecule perturbation
Measurement: gene expression by L1000 assay

Increased expression (64):
GPR137B, STX1A, MT1X, GREM1, PDGFA, PSEN1, CEP15, KLF5, CTSL, GEM, FRY, MT1H, ARHGEF2, LTBP2, F11R, MT1HL1, TXNRD1, HBP1, RELB, 1060P11.3, TBX3, MT1F, RUBCNL, NFKBIA, CCL20,
TMEM176B, KCNK1, CDKN2A, TSC22D1, CHI3L1, CCNG2, IL6, TGIF1, SQSTM1, MTMR11, MT1E, IL11, BCL3, ADGRG1, MMP3, ZC2HC1A, HMOX1, MMP1, PDLIM4, F2RL1, ATP2B1, SLC5A3, HMGA1, ADGRG6, HBB,
CEMIP2, IL1R1, ANXA5, MGLL, BHLHE41, FHL2, NRIP1, MT1G, CXCL8, TRIM36, CD55, LIF, BTG1, LTBP1

Decreased expression (45):
ABCC4, AGTR1, BCHE, C1QA, C1QB, C3, CALU, CCND1, CCND2, CDC25A, CORO1A, CSRP2, CST7, CTSH, DHCR24, DNAJB1, FABP6, GBP1, HMGCS1, HSPA1A, HSPB1, IFITM2, IFITM3, JMJD6, JUN,
KCTD12, LGALS3BP, MCAM, MXRA7, PGAM1, PODXL, PRDX4, PRPS1, PRSS23, PTGDS, RBPMS, RGS1, RGS5, RHOBTB3, SKP2, SPARC, SUB1, TBC1D16, TRAC, ZIC1
